Organism: Homo sapiens
Source: Enrichr library Diabetes Perturbations GEO 2022
Set type: genes differentially expressed in disease samples or models against controls
Resource: https://appyters.maayanlab.cloud/#/Gene_Expression_T2D_Signatures

Up-regulated or higher (115):
ITLN1, RBPJL, ELAVL3, CLEC10A, KRT81, TREM1, CTRB2, TSSK2, GGTLC2, GGTLC3, GP1BB, CYP24A1, TLR9, NLRP9, FRMPD1, PDILT, UNCX, TMIGD1, KRTAP10-10, TRIM31, ERFE, AQP12B, OVOL1, FCRL6, PRR27,
RAD51AP2, CXCL8, ZNF683, PITX2, CGB3, PLA2G1B, SULT1A4, REG3A, INHBC, MAL, TNFSF12-TNFSF13, REG1A, ADGRF4, GAST, PRIMA1, POU4F1, KRT6B, CALB1, SLC30A10, NKX2-6, MFSD2A, KISS1R, CELA3B, PVALB, KRT75,
HS3ST6, GUCA1C, USH1G, SUSD3, ADAMTS19, CELA2B, KRT17, RNASE11, CTRL, ECEL1, RBAK-RBAKDN, IGLL5, FRMD1, UMOD, SLC22A31, CST1, AQP2, KLK11, KLK1, SAA1, SYCN, REG1B, SLC5A10, SPINK1, RIMBP3C,
CTAGE6, CTAGE9, SERPINI2, SLC22A7, YBX2, CCL4L2, EGF, SLC6A2, IRX4, RRH, OPRK1, CTRC, CTLA4, AQP12A, CYP3A7, RNF17, LRRTM1, CEMP1, ANKRD60, CELA1, FGB, PTPRCAP, WIF1, NPHS2, NHLH1,
CELA2A, ZDHHC19, TMPRSS15, REG3G, PGK2, AQP8, LRRC3C, CD7, UROC1, NXF2, FGG, MT1A, SVOPL, SLC12A1, IHH

Down-regulated or lower (110):
ACR ADGRE1 AGTR2 AWAT1 BTBD18 CACNG5 CCDC169-SOHLH2 CCL14 CCL15 CCL23 CCL3L3 CHAT CLEC18C CLEC5A CR2 CST7 CTAGE4 CXCR2 CYP2C19 CYP2W1 DCC DCST1 DEFB108B DND1 DRD1
ECT2L EVPLL FAT2 FBXO39 FER1L6 FMO2 GJA9 GNRHR GOLGA8O GOLGA8S GOLGA8T GPR152 HCG22 HLA-DRB4 HSD17B13 HSD3B2 HTR1A IDO2 IL1RAPL2 IRS4 ISY1-RAB43 KCNJ9 KERA KLRC2 KRTAP5-11
LAMP3 LILRA1 LMX1A LRCOL1 LRRC10 MCF2 MFAP5 MLNR MOGAT2 MRAP MYOCD NAT2 NCR1 NDUFC2-KCTD14 NLGN4Y NOTUM NPIPA5 OR10S1 OR56B4 OSM PGA3 PLPPR3 POTEH PRRT4 PTX4
PVRIG RGPD4 RGS1 RHOXF1 RHOXF2 RPL36A-HNRNPH2 RPS4Y1 S100A5 SIGLEC16 SIGLEC5 SIX6 SLC24A5 SLC32A1 SLCO1C1 SLITRK5 SMIM17 SPATA3 SPHKAP SPMAP2 SRY STON1-GTF2A1L TAL2 TAS2R20 TBC1D3G TBC1D3K
TFF2 TMEM253 TMSB4Y TP53TG3D UBQLNL WNT1 XIRP2 ZFP57 ZNF816-ZNF321P ZSWIM2

Set: GSE140230 CtrlPBS-vs-Tacrolimus Hs Islet
Study: GSE140230
